Gene set: LJP005 MCF10A 3H-geldanamycin-3.33
Species: Homo sapiens
Database: Enrichr library LINCS L1000 Chem Pert
Set type: genes differentially expressed after treatment with a drug or compound
Resource: https://clue.io/

Up-regulated or higher (117):
AARS1, ABHD4, ACBD3, ACSL3, ARHGEF2, AUTS2, BAG3, BLNK, CACYBP, CALR, CAPN6, CDK2AP2, CETN2, CHORDC1, COL5A2, CRELD2, CYB561, DDIT3, DEFB1, DERL2, DNAJB1, DNAJB2, DNAJB9, DNAJC3, EAF2,
EDEM1, EFEMP1, EIF2AK3, EIF5A, FICD, FKBP11, FOLR1, FUT8, GFPT1, GGH, GLRX, GPRC5B, GUSBP11, H1-2, H2BC8, HERPUD1, HMGCS1, HMOX1, HSP90B1, HSPA1A, HSPA2, HSPA4L, HSPA5, HSPA6, HSPA8,
HSPB1, HSPH1, HYOU1, IDI1, IGHA1, IGHD, IGHM, IGKC, IGKV1-5, IGKV3-20, IGKV4-1, IGL, IGLJ3, IGLL3P, IGLV2-23, IGLV3-19, JCHAIN, KDELR3, LIMCH1, MAGT1, MANF, MLEC, MSMO1, MTMR4, MZB1,
NANS, NSDHL, NUCB2, NUPR1, P4HA2, PAPSS2, PDIA3, PDIA4, PDIA6, PDZD2, PHGDH, POU2AF1, PPIB, PSAT1, QPRT, RAD9A, SDF2L1, SEC22B, SEC24D, SEC63, SEL1L, SERP1, SERPINH1, SHMT2, SLC12A2,
SLC35B1, SLC7A11, SPP1, SRGN, SUCO, TCEAL9, TES, TMEM214, TMEM45A, TMEM97, TNNT1, TUBA1A, UBE2C, UFD1, WIPI1, XBP1, ZIC1

Down-regulated or lower (68):
NFKBIA, FOSL1, S100A8, F13A1, S100A2, PHLDA1, TIPARP, NPY1R, APLP2, DUSP2, AREG, JADE2, TSKU, FKBP5, ADM, ZFP36, MYC, DUSP1, HBB, DUSP4, NDN, ACSL1, SERPINE1, HES1, HMGA2,
FRZB, FAS, AKAP12, TXN, CST1, EGR3, SFRP1, LOC728855, TACSTD2, WEE1, EMP1, DUSP5, KLF6, PDGFA, PLAT, CCND1, STC1, ITGA6, JUNB, BAZ1A, F2RL1, EGR2, DUSP6, HAS2, PFKP,
CD200, ZFP36L2, SATB1, TNC, CD36, IER3, EGR1, DDX21, LOC100505650, EREG, CCN1, VCAN, MCL1, P2RX5, AKAP1, SCD5, ATP1B3, GOLGA8A
